Set: CRCGN010_HEPG2_24H:C15
Species: Homo sapiens
Database: Harmonizome dataset Carcinogenome Chemical Perturbation Carcinogenicity Signatures
Description: methylethylketoxime 9.9 um perturbation at 24 h in HEPG2 (Carcinogenome)
Set type: small molecule perturbation
Association: gene-small molecule perturbation associations by differential expression of gene following small molecule perturbation
Measurement: gene expression by L1000 assay

Increased expression (61):
LCN2, E2F2, AMDHD2, CHN1, DYNLT3, IKBKE, CSK, EAPP, SYNE2, NMU, NOTCH1, MYLK, CIAO3, CHMP6, STK10, GNAI1, CXCL2, EPHB2, SRC, ONECUT2, SLC26A1, IKZF1, GSTZ1, TIAM1, DNAJC15,
ANGPT4, CCL24, CBR3, LOC122526780, MCUR1, PHKA1, HLA-DMA, DCUN1D4, PCDHB13, TENM3, MYH13, PKD2L1, MLLT11, ADGRB1, ABHD6, LIMK1, LHX5, RFNG, TOM1L2, CLDN14, EHMT1, BBOX1, RRS1, APOBEC3F, FBXO24,
ZSCAN2, PCDHB6, KCNQ4, LILRB1, NPAS1, HROB, JMJD7, AMBN, HOXA6, GTF2A2, LBX1

Decreased expression (21):
- IARS2 (isoleucyl-tRNA synthetase 2, mitochondrial)
- ZDHHC6 (zDHHC palmitoyltransferase 6)
- CDC20 (cell division cycle 20)
- CCDC86 (coiled-coil domain containing 86)
- NT5DC2 (5'-nucleotidase domain containing 2)
- TSPAN4 (tetraspanin 4)
- CDKN1B (cyclin dependent kinase inhibitor 1B)
- SLC35F2 (solute carrier family 35 member F2)
- DNM1L (dynamin 1L)
- CCNB2 (cyclin B2)
- SLC7A5 (solute carrier family 7 member 5)
- HSD17B11 (hydroxysteroid 17-beta dehydrogenase 11)
- PCNA (proliferating cell nuclear antigen)
- TM9SF3 (transmembrane 9 superfamily member 3)
- ASAH1 (N-acylsphingosine amidohydrolase 1)
- CCNB1 (cyclin B1)
- DNAJA3 (DnaJ heat shock protein family (Hsp40) member A3)
- MSRA (methionine sulfoxide reductase A)
- SFRP1 (secreted frizzled related protein 1)
- TLCD3A (TLC domain containing 3A)
- FBXL12 (F-box and leucine rich repeat protein 12)
